Gene set: SA-1919345
Species: Homo sapiens
Database: Enrichr library LINCS L1000 Chem Pert Consensus Sigs
Set type: genes differentially expressed after treatment with a drug or compound
Resource: https://maayanlab.cloud/sigcom-lincs/#/Download

Up-regulated or higher (245):
ABAT, ABHD2, ABLIM1, ACSL1, AGA, AGR2, AGT, AKAP7, AKR7A2, ALDH1A1, ALOX15B, AOC1, AP1AR, APLP2, APOBEC3G, APOD, ARHGEF3, ARMCX1, ARMCX2, ARMCX5, ATP5MC1, ATP6V1D, AVL9, BANK1, BHLHE41,
BIRC3, CA12, CAMK2N1, CAPZA2, CCN1, CCN2, CCN3, CCND2, CCNG2, CD36, CDC25B, CDK1, CDK4, CDKN1B, CDS1, CEACAM5, CENPU, CHMP4A, CHN2, CLDN1, COG2, COL5A2, CPQ, CRYAB, CRYBG1,
CST3, CXCL14, CYP1B1, DAAM1, DBI, DCK, DDX3Y, DDX60, DEGS1, DLK1, DNAJC12, DPP4, DPYSL2, DTL, DUOX2, EEF1AKMT3, EFNB2, EIF1AY, EPHX2, F2R, F2RL1, FLNB, FRG1, GALC, GALNT11,
GALNT12, GALNT6, GCNT3, GGT1, GPC1, GPRASP1, GPX2, GPX3, GREB1, GSAP, GSPT2, GSTA4, GTPBP8, HACD3, HGD, HMG20B, HMGB2, HMGN4, HOPX, HOXC6, HPF1, ICAM2, IFI6, IFIT3, IGFBP5,
IL32, ING2, IRS1, ITFG1, KAZN, KCNJ16, KDELR3, KDM5D, KRT1, KRT10, KRT15, KRT16, KRT17, LAMP5, LANCL1, LBH, LCP1, LEF1, LGALS2, LGR4, LGR5, LRP2, LSM5, LY6E, LY86,
LYRM4, MAD2L1, MAF, MAGED1, MAGEH1, MARCKSL1, MATN2, MDK, MEF2C, METTL1, MFHAS1, MFNG, MICU2, MIPEP, MLPH, MORC4, MPC2, MSMO1, MUC5B, MYBL1, NAE1, NDP, NEDD9, NEFH, NELL2,
NEO1, NFAT5, NFATC3, NFE2L3, NFKB2, NHERF1, NID2, NIPSNAP2, NMT2, NPY1R, NRCAM, NTRK2, NTS, OGFRL1, ORC5, PARP2, PCNA, PDE9A, PDGFC, PDZK1, PDZK1IP1, PFDN4, PI3, PKP2, PLEKHA5,
PNMA1, PPA2, PPBP, PPP1R9A, PRKDC, PTP4A3, PTPRN2, RBBP8, RBM3, RBM47, RBP1, RELN, RFK, RHOC, RNF128, RNF43, RPS4Y1, RTN1, RUFY3, RWDD1, S100A6, SAMM50, SCGB2A2, SERPINB9, SH3BGRL,
SIDT2, SLC16A4, SLC37A4, SLC4A4, SLC6A14, SMS, SMYD3, SOX9, SP2, SPINK2, SPON2, SRPK2, SULT1C2, SYT1, TBL1X, TCEAL1, TCEAL9, TCIM, TESC, TFF1, TFF3, THAP12, TIMM9, TMEM100, TMEM106B,
TMEM106C, TMEM14A, TMEM14B, TMSB15A, TNFSF10, TOB2, TOP2A, TRIM29, TRIM8, TSNAX, TSPAN6, TSPAN8, TTC39A, UBQLN2, UCHL1, UFL1, ZBTB20, ZFPM2, ZNF318, ZNF652

Down-regulated or lower (243):
ACTB, ACTG2, ADAM19, ADAMTS1, ADD3, ADH1B, ADH1C, ALDH1A3, ANXA11, ARFIP2, ARG1, ASAP2, AUTS2, AZU1, BACE2, BMP6, BPI, BTG3, C3AR1, CACNA2D2, CALR, CBFB, CBS, CCNL1, CCT2,
CD302, CD53, CD72, CD74, CDA, CDH1, CDKN1A, CDV3, CEACAM8, CLC, CLEC3B, CNN1, COL6A1, COL9A3, CPT1A, CRABP2, CRISP3, CRP, CSF1R, CTSC, CXCL12, CXCL6, CYB561, CYB5R2, DCP2,
DDX21, DEFA4, DES, DHRS3, DMXL2, DRAM1, EDN3, EHD3, EIF4A1, EIF5, ELANE, ELL2, ELOA, ENPP2, EPHA3, EPN2, FEZ1, FHL1, FKBP1A, FNDC3B, FOXC1, FOXF1, FZD3, GABRE, GALNT14,
GANAB, GATM, GFPT2, GNA13, GNAS, GPI, GPM6B, GULP1, HDGFL3, HMGCS2, HNRNPAB, HP, HSBP1, HSP90B1, HSPA5, HSPD1, ICAM1, IDH2, IGFBP2, IL13RA2, IL1RAP, IL6ST, ILF3, IPO13, IRAK3,
ISL1, ITGAE, JMJD6, KLC1, KRT18, KRT7, LAMA4, LAMC1, LAPTM4B, LARP1, LDB3, LHFPL2, LIMCH1, LITAF, LPXN, LRRFIP1, MAGEA12, MAGEA3, MAGEA6, MAN1A1, MAN2B1, MBOAT2, MBP, MCCC1, MCL1,
MECOM, MEIS1, MMP8, MPO, MS4A3, MXI1, MYH11, NOP16, NPM1, NSA2, ORM1, OSBPL1A, OXA1L, P2RX5, PABPC3, PAPOLA, PAXBP1, PCOLCE2, PDE4DIP, PDGFRA, PDIA3, PDIA6, PFKFB3, PHLDA1, PIP4K2A,
POPDC3, PPP6R3, PRAME, PRMT1, PRNP, PRTN3, PSCA, PSMA7, PSME4, PTGIS, RAB13, RAB5IF, RBM39, RBMS1, RBPJ, REEP5, RGS16, RNF10, RNF130, RNF167, ROBO1, RPIA, RSRC2, RUVBL2, S100A9,
S100P, SCNN1A, SERBP1, SERPING1, SET, SF3B1, SGCE, SH2B3, SH3BGRL3, SH3BP5, SLC20A1, SLC2A5, SLC31A2, SLC4A7, SLCO3A1, SLPI, SMAD7, SMC1A, SORL1, SOX11, SPINK1, SRPRB, ST6GAL1, STK10, STOM,
SYNM, TAGLN2, TCERG1, TCFL5, TCL1A, TFAP2C, TFRC, THBS2, TLR4, TMED9, TMEM47, TMT1A, TNFRSF10B, TNFRSF11B, TNS1, TOX, TPM2, TPM4, TRAK1, TRAM1, U2AF1, UBE2E3, UGT2B28, UQCRH, USP10,
USP9X, VAT1, WFDC2, XPNPEP1, XPO7, YBX1, YPEL5, YWHAZ, ZIC1, ZNF134, ZNF207, ZNF232, ZNF281, ZNF331, ZNF395, ZNF586, ZNF587, ZNF91
